PPP1R15A
Homo sapiens, Harmonizome dataset LINCS L1000 CMAP CRISPR Knockout Consensus Signatures

protein phosphatase 1, regulatory subunit 15A. This gene is a member of a group of genes whose transcript levels are increased following stressful growth arrest conditions and treatment with DNA-damaging agents. The induction of this gene by ionizing radiation occurs in certain cell lines regardless of p53 status, and its protein response is correlated with apoptosis following ionizing radiation. [provided by RefSeq, Jul 2008] (NCBI Entrez Gene Database, 23645)

Link: https://ncbi.nlm.nih.gov/gene/23645
Set type: gene perturbation
Association: gene-gene associations by differential expression of gene A following perturbation of gene B
Measurement: gene expression by L1000 assay

Increased expression (250):
S100A8, KRT19, XIC, MEF2C, S100A9, LYZ, SFRP4, POSTN, KRT23, RGS4, THBS2, PLN, CSTA, KRT13, NUSAP1, GLUL, S100P, RARRES1, BEX1, RAPGEF5, SERPINF1, ASPN, LMO2, TSPYL5, CES1,
DACT1, CLEC11A, MPZL2, LAMP5, HMGB1, TAGLN, LYN, MNAT1, CADPS2, TACSTD2, LDB2, KRT15, PDGFRL, HIP1, MYH11, ARID4A, LSM5, RNPS1, COL10A1, CEL, RUFY3, SPRR3, PTPRD, CACNA2D2, CYP4B1,
CEP15, CDH3, GOLGA8A, ACTA1, TNFAIP6, THBS4, STEAP1, MAD2L1, KLF2, GNA14, PKIA, ALDH1A1, LAT2, ENC1, NPM3, MGP, RFC5, PDLIM5, TCTA, HMGB2, OLFM1, PDLIM3, HS3ST1, TYROBP, RCBTB2,
XYLT1, PON3, ADGRL2, SERPINA1, KCNJ15, TRIM29, PTPRE, SMC1A, TCF4, GTPBP8, TGFA, GPX2, CCR2, F3, MB, PDZK1, PRC1, RGS5, ZNF22, NMRK1, GABRP, HLA-DQA1, ZMIZ1, PLK1, CBFB,
VLDLR, CX3CR1, VCAN, FMO3, SPIN1, KCNS3, TNNI2, KIF14, CHP1, FMO2, SDC2, NID2, SULF1, ZWILCH, IDH2, FRY, PEG3, CEP55, MMP7, SMPX, FLI1, ADGRF5, MYL2, GPNMB, DBF4,
COMP, MYL1, TARDBP, IRAG2, LGR5, LXN, ZNF423, AEBP1, DHDDS, ARHGAP32, TTN, WFDC2, RAB21, AUTS2, PAK1, RRM2, POLE2, NRGN, DLG3, GOLGA8H, SLC2A10, PUDP, FCGRT, SLC25A13, BMP4,
DHRS2, DIO1, PLK2, AKR1C2, NDNF, RAB14, H2AZ1, MEG3, COX7A1, CDS1, SORBS2, MYH2, HNRNPA2B1, ACTN2, DNTT, KANK1, CALCRL, CDK14, KLHL41, HOXA5, ARHGDIB, GNAQ, SOX11, SRSF1, EFHD2,
TTC9, KRT7, HBB, STS, CSF3R, SCAF11, HMGCS1, PTP4A2, MYBPC2, TNNC2, MSANTD2, ISLR, TSPAN5, CEACAM5, FGL2, OIP5, PCLAF, DGKZ, SEC61G, ACAT1, IFIT1, NCK1, MAP3K5, DENND2D, PXDN,
CRABP2, IRS1, SKP2, FZD4, CYRIA, COPS7A, RTN3, SCD, KLK6, ECT2, TNNI1, NR2F2, GGCT, FCER1G, PADI2, PBX3, TPBG, TBC1D9, FCGR2B, EMP2, OPHN1, POLE3, TLR4, C3orf52, SLC5A6,
DHFR, CSRP3, TBC1D30, EIF5A, PARM1, SUSD4, DKFZP586I1420, DCN, SNRPD1, BAHCC1, FA2H, PKP4, H2AX, DTX4, DLGAP5, THPO, SNRPA1, SQLE, PLXNC1, HMGB3, FAM3C, TPM3, SCGB2A1, CHST1, BSPRY

Decreased expression (247):
CHKB, ABHD4, RPS4Y1, TUBB2A, GPM6B, ATF3, CXCL13, MAGEA3, ECI2, SRPX, SELENOP, FEZ1, AMIGO2, TUBB2B, ZNF589, SIRT3, CCR7, PRAME, FOXF1, MT1F, TNFSF4, FZD5, GSTM3, IGFBP5, MT1G,
RNF167, LGALS3BP, CHPT1, PEG10, WLS, PRSS21, SLC16A1, COL4A5, EIF1AY, KDM5D, CDH17, PFKP, ALDOB, BIRC3, KYNU, COL6A1, COCH, SERPINB6, ITPRID2, SOCS1, PCK1, CTSV, HOXB6, RHOF, H2AC6,
GPM6A, CBS, EGR3, BTG3, TNIP1, MT1H, ABCG1, NPR3, CA12, LCP1, MT2A, MAGEA1, CYBRD1, HMOX1, DNAJC12, L1CAM, CD69, CHAC1, ACKR3, AMDHD2, CADM1, TM4SF20, CXCL10, ITK, TP53I3,
MAGEA12, GULP1, TFDP2, GNAS, KCNN4, HSPB1, SCRG1, SLC2A1, MXI1, H2BC5, PRDX6, TOX, DNAJB2, MUC13, SP140, CTSC, RAB29, IGFBP2, JUNB, FOSL1, SDC3, HOXB7, SLC6A8, AHNAK2, SST,
ARG2, CAMK2N1, SSX1, SI, PALLD, GBP2, INHBB, IGF2BP3, FAM30A, PXDC1, IL13RA2, COL4A6, DEGS1, TDP2, EGLN3, DLX2, TRAF5, WFDC1, FBXO21, LRRN3, RELB, SIK1, PCK2, SLC39A4, PTP4A1,
SDC4, COL7A1, HECTD3, LYRM4, SEPHS2, CTSA, KRT81, PMEPA1, GJA1, C1QL1, ACP3, PLTP, COLEC12, KIF2C, GPR171, VEGFA, PTGDS, CXCL11, VNN1, SORD, PBLD, ACSF2, BRD4, CASP7, IRF1,
GBP1, SLC26A3, NLRP2, MMD, SARS1, DYNLT1, ANK2, CSF1, PLAGL1, DSG1, PIP5K1A, HMG20B, C1QA, CXCL2, CHMP7, DSP, NDRG1, ECM1, HPGD, TMPRSS2, APLP2, EGR1, SLC25A4, MEA1, LY75,
NPTX1, BPHL, TPP1, CD99, FSTL3, IL15RA, CD2AP, ERAP2, SLC39A14, TPD52, ALDH6A1, OTULINL, HOPX, PIM2, ZMAT3, S100B, CDA, MVP, NQO2, PGGHG, LAPTM4B, CDK5R1, KRT1, CDIPT, ARHGEF3,
WDR45, SLC26A2, NUPR1, PRKAB1, MEP1A, CCL22, HSD11B2, LAGE3, GEM, ETFB, RHOC, MICALL1, TMEM185B, PITX3, CNPY3, PAM, EFNA1, SGCB, TNFRSF10B, FDXR, ZNF395, MAF, CLGN, RRBP1, SAMSN1,
CYFIP2, SESN1, CRCT1, CLU, CD83, LOXL1, FCGBP, MIR22HG, GNG12, TMEM59, CD55, CPS1, UXT, ITGA3, PYGB, GRAMD2B, SPATA20, FOXG1, SLC7A7, TRAF1, ABCC3, CCNE1
